Organism: Homo sapiens
Source: Harmonizome dataset Tahoe Therapeutics Tahoe 100M Perturbation Atlas
Set type: drug perturbation
Association: gene-drug perturbation associations by differential expression of gene following drug perturbation
Measurement: gene expression by RNA-seq

Increased expression (100):
- EHBP1 (EH domain binding protein 1)
- PLCB1 (phospholipase C beta 1)
- MDM2 (MDM2 proto-oncogene)
- SERPINE1 (serpin family E member 1)
- ASPH (aspartate beta-hydroxylase)
- ZNF638 (zinc finger protein 638)
- FMN1 (formin 1)
- GBE1 (1,4-alpha-glucan branching enzyme 1)
- ZBTB20 (zinc finger and BTB domain containing 20)
- DST (dystonin)
- DCBLD2 (discoidin, CUB and LCCL domain containing 2)
- IGFBP3 (insulin like growth factor binding protein 3)
- NPAS2 (neuronal PAS domain protein 2)
- NAV2 (neuron navigator 2)
- FRMD5 (FERM domain containing 5)
- AGAP1 (ArfGAP with GTPase domain, ankyrin repeat and PH domain 1)
- DOCK5 (dedicator of cytokinesis 5)
- AKAP12 (A-kinase anchoring protein 12)
- VIM (vimentin)
- PLOD2 (procollagen-lysine,2-oxoglutarate 5-dioxygenase 2)
- TRIO (trio Rho guanine nucleotide exchange factor)
- RAD51B (RAD51 paralog B)
- P4HA1 (prolyl 4-hydroxylase subunit alpha 1)
- CEMIP2 (cell migration inducing hyaluronidase 2)
- EXT1 (exostosin glycosyltransferase 1)
- NFAT5 (nuclear factor of activated T cells 5)
- ZMYND8 (zinc finger MYND-type containing 8)
- RUNX1 (RUNX family transcription factor 1)
- FN1 (fibronectin 1)
- FLNB (filamin B)
- VCL (vinculin)
- ASH1L (ASH1 like histone lysine methyltransferase)
- EFNA5 (ephrin A5)
- SPTBN1 (spectrin beta, non-erythrocytic 1)
- PTK2 (protein tyrosine kinase 2)
- SQSTM1 (sequestosome 1)
- MED13L (mediator complex subunit 13L)
- BRIP1 (BRCA1 interacting DNA helicase 1)
- SAMD4A (sterile alpha motif domain containing 4A)
- SEMA3C (semaphorin 3C)
- RERE (arginine-glutamic acid dipeptide repeats)
- GAPDH (glyceraldehyde-3-phosphate dehydrogenase)
- MAGI2 (membrane associated guanylate kinase, WW and PDZ domain containing 2)
- BCAS3 (BCAS3 microtubule associated cell migration factor)
- GLS2 (glutaminase 2)
- LDHA (lactate dehydrogenase A)
- RASSF8 (Ras association domain family member 8)
- AKAP13 (A-kinase anchoring protein 13)
- TMTC2 (transmembrane O-mannosyltransferase targeting cadherins 2)
- WSB1 (WD repeat and SOCS box containing 1)
- DLG1 (discs large MAGUK scaffold protein 1)
- IMMP2L (inner mitochondrial membrane peptidase subunit 2)
- BPTF (bromodomain PHD finger transcription factor)
- FMNL2 (formin like 2)
- PRRC2C (proline rich coiled-coil 2C)
- AUTS2 (activator of transcription and developmental regulator AUTS2)
- EIF2AK2 (eukaryotic translation initiation factor 2 alpha kinase 2)
- CRIM1 (cysteine rich transmembrane BMP regulator 1)
- SYNE2 (spectrin repeat containing nuclear envelope protein 2)
- ERC1 (ELKS/RAB6-interacting/CAST family member 1)
- MKLN1 (muskelin 1)
- SLC38A2 (solute carrier family 38 member 2)
- RORA (RAR related orphan receptor A)
- EXOC4 (exocyst complex component 4)
- SERPINE2 (serpin family E member 2)
- SMYD3 (SET and MYND domain containing 3)
- NALF1 (NALCN channel auxiliary factor 1)
- VMP1 (vacuole membrane protein 1)
- RABGEF1 (RAB guanine nucleotide exchange factor 1)
- PRELID2 (PRELI domain containing 2)
- STC1 (stanniocalcin 1)
- HELZ (helicase with zinc finger)
- CLIP2 (CAP-Gly domain containing linker protein 2)
- SMURF2 (SMAD specific E3 ubiquitin protein ligase 2)
- ZEB1 (zinc finger E-box binding homeobox 1)
- DARS1 (aspartyl-tRNA synthetase 1)
- NCOR1 (nuclear receptor corepressor 1)
- NKTR (natural killer cell triggering receptor)
- SMAD3 (SMAD family member 3)
- ERC2 (ELKS/RAB6-interacting/CAST family member 2)
- CDK6 (cyclin dependent kinase 6)
- ITGA2 (integrin subunit alpha 2)
- SPATA13 (spermatogenesis associated 13)
- MYO1E (myosin IE)
- MYOF (myoferlin)
- ARID4B (AT-rich interaction domain 4B)
- CDH11 (cadherin 11)
- HSP90AA1 (heat shock protein 90 alpha family class A member 1)
- PDE10A (phosphodiesterase 10A)
- KMT2C (lysine methyltransferase 2C)
- GOLGA4 (golgin A4)
- RBM39 (RNA binding motif protein 39)
- GMDS (GDP-mannose 4,6-dehydratase)
- PTPN12 (protein tyrosine phosphatase non-receptor type 12)
- CANX (calnexin)
- RCOR1 (REST corepressor 1)
- ANKRD11 (ankyrin repeat domain 11)
- USP34 (ubiquitin specific peptidase 34)
- PDE4D (phosphodiesterase 4D)
- KMT2E (lysine methyltransferase 2E (inactive))

Decreased expression (100):
- PTMA (prothymosin alpha)
- RBPJ (recombination signal binding protein for immunoglobulin kappa J region)
- SLTM (SAFB like transcription modulator)
- ARID2 (AT-rich interaction domain 2)
- CD55 (CD55 molecule (Cromer blood group))
- ATP2B1 (ATPase plasma membrane Ca2+ transporting 1)
- RPLP1 (ribosomal protein lateral stalk subunit P1)
- SEC31A (SEC31 homolog A, COPII component)
- MT2A (metallothionein 2A)
- LAMA4 (laminin subunit alpha 4)
- CXCL8 (C-X-C motif chemokine ligand 8)
- TMSB10 (thymosin beta 10)
- HNRNPA2B1 (heterogeneous nuclear ribonucleoprotein A2/B1)
- ITGA6 (integrin subunit alpha 6)
- RSF1 (remodeling and spacing factor 1)
- PPFIBP1 (PPFIB scaffold protein 1)
- LMO7 (LIM domain 7)
- PKM (pyruvate kinase M1/2)
- FNDC3B (fibronectin type III domain containing 3B)
- JMJD1C (jumonji domain containing 1C)
- OSMR (oncostatin M receptor)
- RPS6 (ribosomal protein S6)
- PCBP2 (poly(rC) binding protein 2)
- MYO10 (myosin X)
- P4HB (prolyl 4-hydroxylase subunit beta)
- ALCAM (activated leukocyte cell adhesion molecule)
- LPP (LIM domain containing preferred translocation partner in lipoma)
- DOCK4 (dedicator of cytokinesis 4)
- HSP90AB1 (heat shock protein 90 alpha family class B member 1)
- EGFR (epidermal growth factor receptor)
- KTN1 (kinectin 1)
- HSPA5 (heat shock protein family A (Hsp70) member 5)
- SMC5 (structural maintenance of chromosomes 5)
- ANKHD1 (ankyrin repeat and KH domain containing 1)
- RICTOR (RPTOR independent companion of MTOR complex 2)
- LRBA (LPS responsive beige-like anchor protein)
- THSD4 (thrombospondin type 1 domain containing 4)
- PDLIM5 (PDZ and LIM domain 5)
- HNRNPC (heterogeneous nuclear ribonucleoprotein C)
- HMGA2 (high mobility group AT-hook 2)
- MYCBP2 (MYC binding protein 2)
- EEF2 (eukaryotic translation elongation factor 2)
- KANSL1 (KAT8 regulatory NSL complex subunit 1)
- ANKRD12 (ankyrin repeat domain 12)
- TBC1D5 (TBC1 domain family member 5)
- FNDC3A (fibronectin type III domain containing 3A)
- TBC1D8 (TBC1 domain family member 8)
- ENO1 (enolase 1)
- ROBO2 (roundabout guidance receptor 2)
- ITCH (itchy E3 ubiquitin protein ligase)
- SBF2 (SET binding factor 2)
- PITPNC1 (phosphatidylinositol transfer protein cytoplasmic 1)
- PSD3 (pleckstrin and Sec7 domain containing 3)
- EZR (ezrin)
- ERO1A (endoplasmic reticulum oxidoreductase 1 alpha)
- JARID2 (jumonji and AT-rich interaction domain containing 2)
- TPT1 (tumor protein, translationally-controlled 1)
- MMAB (metabolism of cobalamin associated B)
- MAP4K4 (mitogen-activated protein kinase kinase kinase kinase 4)
- NCOA6 (nuclear receptor coactivator 6)
- SYT1 (synaptotagmin 1)
- PABPC1 (poly(A) binding protein cytoplasmic 1)
- HUWE1 (HECT, UBA and WWE domain containing E3 ubiquitin protein ligase 1)
- PRKCA (protein kinase C alpha)
- CD44 (CD44 molecule (IN blood group))
- ITGB1 (integrin subunit beta 1)
- ATP11A (ATPase phospholipid transporting 11A)
- GPRC5A (G protein-coupled receptor class C group 5 member A)
- ELL2 (elongation factor for RNA polymerase II 2)
- DSCAM (DS cell adhesion molecule)
- PHLDB2 (pleckstrin homology like domain family B member 2)
- TTC3 (tetratricopeptide repeat domain 3)
- GOLGB1 (golgin B1)
- HSP90B1 (heat shock protein 90 beta family member 1)
- IQGAP1 (IQ motif containing GTPase activating protein 1)
- MYO1D (myosin ID)
- PIBF1 (progesterone immunomodulatory binding factor 1)
- GSK3B (glycogen synthase kinase 3 beta)
- TANC2 (tetratricopeptide repeat, ankyrin repeat and coiled-coil containing 2)
- EIF1 (eukaryotic translation initiation factor 1)
- ATXN1 (ataxin 1)
- SPAG9 (sperm associated antigen 9)
- DENND1A (DENN domain containing 1A)
- B2M (beta-2-microglobulin)
- RTN4 (reticulon 4)
- ARHGAP5 (Rho GTPase activating protein 5)
- HERC4 (HECT and RLD domain containing E3 ubiquitin protein ligase 4)
- FNIP1 (folliculin interacting protein 1)
- ZNF292 (zinc finger protein 292)
- ANXA2 (annexin A2)
- POTEF (POTE ankyrin domain family member F)
- MACF1 (microtubule actin crosslinking factor 1)
- MCL1 (MCL1 apoptosis regulator, BCL2 family member)
- IGF2 (insulin like growth factor 2)
- FTH1 (ferritin heavy chain 1)
- NKD1 (NKD inhibitor of Wnt signaling pathway 1)
- IGF2BP2 (insulin like growth factor 2 mRNA binding protein 2)
- OXR1 (oxidation resistance 1)
- ACTG1 (actin gamma 1)
- NDRG1 (N-myc downstream regulated 1)

Gene list: Lipoic acid_NCI-H596
Lipoic acid perturbation in NCI-H596 cell line (Tahoe Therapeutics)
